Gene set: MVK
Species: Homo sapiens
Database: Harmonizome dataset LINCS L1000 CMAP CRISPR Knockout Consensus Signatures
Description: mevalonate kinase. This gene encodes the peroxisomal enzyme mevalonate kinase. Mevalonate is a key intermediate, and mevalonate kinase a key early enzyme, in isoprenoid and sterol synthesis. Mevalonate kinase deficiency caused by mutation of this gene results in mevalonic aciduria, a disease characterized psychomotor retardation, failure to thrive, hepatosplenomegaly, anemia and recurrent febrile crises. Defects in this gene also cause hyperimmunoglobulinaemia D and periodic fever syndrome, a disorder characterized by recurrent episodes of fever associated with lymphadenopathy, arthralgia, gastrointestinal dismay and skin rash. Alternative splicing results in multiple transcript variants. [provided by RefSeq, Jul 2014] (NCBI Entrez Gene Database, 4598)
Link: https://ncbi.nlm.nih.gov/gene/4598
Set type: gene perturbation
Association: gene-gene associations by differential expression of gene A following perturbation of gene B
Measurement: gene expression by L1000 assay

Increased expression (249):
XIC, BEX3, DNAJA3, IL32, CXCL14, MAGEA3, PLXNC1, TMT1A, CADM1, PPL, SGK1, CYP4B1, LEF1, RTN2, CES1, HTATIP2, IKBKE, CCP110, SCGB1D2, GSTA1, JCHAIN, FRY, MT1E, PLIN2, UGDH,
PLS3, C4BPA, C3, DHCR24, KRT18, CTSH, ABLIM1, PAK1, LSM5, TAGLN, GCH1, OPN3, PAWR, H2BC12, ALG8, CXCL9, GPX2, H2BC5, ME2, ZFC3H1, KCNS3, GOLGA8H, RHOB, CD36, RGS16,
HSD17B6, ACSL1, GPRC5A, ASPN, DMXL2, SERPINF1, NID1, GOLGA8A, THBS2, MECOM, APOC1, SCPEP1, LAMP5, NNMT, GCLM, ADCY7, MAGEA12, BST2, SCGB2A2, IKZF1, SFRP4, LYN, RNPS1, RUFY3, PIGB,
PUS7, DMTF1, RET, MYO1B, CMAHP, CLNS1A, ANKRD10, GAB2, G6PD, PTGER4, CHORDC1, RUNX1, CFB, NAMPT, ADAM10, CAST, UCHL1, CEP15, CCNF, EML4, C1orf56, SCGB2A1, DIO1, LRP8, DPYD,
ALOX5, MSANTD2, TSPAN7, DNA2, EPCAM, SPP1, RGS5, NOTCH2NLA, PSTPIP2, SPTSSA, STX3, ORM1, POSTN, C1RL, NDC1, LY96, PHACTR2, IRF8, BAZ1A, RAPGEF5, CCDC86, IFI27, ASXL2, PRAME, HSPA1A,
GBP2, CD55, ENAH, LUM, RSF1, STK10, IRAK3, KDM6A, QDPR, CDC42EP3, ABCA8, CEP170, DPP8, SORD, IRS2, TSC22D2, TCEAL9, CERS2, EDRF1, FKBP1B, ALCAM, ARPC1B, S100A10, FASN, KPNB1,
OBSL1, NPTX2, COL10A1, RAB38, SLC31A2, EDEM1, FGR, CD302, PDGFRL, MICB, PTK2, S100A4, NELL2, NRCAM, GUCY2C, KRT7, CLEC2B, STAT1, TXNDC9, PTEN, DCN, UBR7, THBD, TLR4, MSH2,
SERPINA1, GCA, BCL6, MACIR, CILP, AKAP13, POLE2, MNDA, GTF2H2B, TBC1D4, FCER1G, PILRB, PDZK1IP1, ATP6V1C1, DDAH1, DDIT3, WARS1, TNFRSF21, CACNA2D2, KANK1, S100A12, PPARG, TRIM22, NOTCH2, RAB21,
DENND2D, HACD3, CES3, MPZL2, HSPA6, TYMP, MS4A3, PBX3, MSRB1, KLC2, KIF14, EGLN1, CCT2, NINJ2, B3GNT2, AZU1, ADRA2A, HMG20A, CYP2B6, PRDX2, SERPING1, TMED5, ADPGK, TMEM176B, CASP10,
OSBPL9, TBX3, LGALS13, MNAT1, SEC14L1, CHD7, TM2D3, SMAD4, RASIP1, ALB, SCAF4, TASOR2, HK3, LCP1, GUSBP3, ADGRF5, UGCG, HSPA4L, STK17A, ZNF195, RARRES2, TRPV2, DDX3X, PDZD2

Decreased expression (250):
RPS4Y1, PCNA, SRC, EIF1AY, SCRG1, TUBB2A, BPHL, MDK, KDM5D, MMP1, TBC1D31, FOXG1, NPY, IFI6, TPM2, ACTG2, SYNM, MLF1, ENOPH1, TFPI2, TFF1, SNHG32, ATF4, PLPP3, RAMP1,
IGFBP5, SNAP25, EFNB2, PTN, ATP1A2, CPS1, CD99, FOXF1, S100P, AUTS2, HMGB2, PRUNE2, DES, CRIP1, COL1A2, FHL1, PITX1, PROM1, DDX42, MGP, GFAP, XPNPEP1, PHLDA1, MUC5B, RRBP1,
CRYL1, ZFP36L1, GRIA2, STK39, CNN1, ACKR3, CAMK2N1, CSRP2, NUTF2, EIF5A, GMDS, ODC1, IFI44, INAVA, CHKB, LARP6, DRC9, FBN2, PCK1, COL6A1, CCNB1IP1, IFI44L, PLCB1, FOXC1, SERPINB6,
IDH3B, DIP2C, DDX3Y, BMP2, HOXB6, E2F2, CYTL1, SOX9, SNRPB, PPP1R3C, F3, SMTN, KDELR3, AGR2, ID3, EIF3L, MUC5AC, COL2A1, SLC24A3, VPS37B, IGFBP6, NIBAN1, FAM107A, IFITM3, UAP1,
S100B, SORBS1, GLO1, MKKS, TMEM100, HEY1, TBL1X, SLC4A4, NKX2-2, TMEM230, DHRS3, COL6A2, CRISP3, PMP2, TNFRSF10B, ABL1, LTBP1, NRN1, HERC5, NDUFB7, HNRNPL, RAB13, TECR, TCEAL2, CXCL3,
LGALS4, CDCA4, TYMS, C1orf54, DDAH2, ISG15, PTGFR, FCGBP, RCAN1, RARRES1, COLEC12, ETFB, MEN1, NDUFA6, DHDDS, HDLBP, RAP2A, REG1A, SELE, PENK, ATP9A, JAM2, SERPINB8, KHDRBS3, PSD3,
REEP1, PRKACB, USP9Y, VSIG4, TSPAN15, LOXL2, COL6A3, BAMBI, TPM4, ACAN, CSGALNACT1, HOXB2, HERC6, SNCAIP, FOXD1, SMOX, NTRK2, SRPX, MXRA7, CST1, CBY1, FAM171A1, PPP1R1A, CETN2, TNC,
TFF2, CLIP2, APOA1, PAMR1, HAMP, FOSL1, TMEM14B, BCR, NELFE, TUBB6, CRCT1, PYGB, BTG1, TM4SF20, SERPINB2, BMERB1, ECM1, DMBT1, ZIC1, AOPEP, KLK6, IGLL1, RNF167, NT5E, CLGN,
LSM2, VWF, HS3ST1, SH3BGR, CX3CL1, CRNN, SEMA3A, GNAS, ANO1, AFP, CENPU, ITM2C, VCAM1, ITGB4, CDC20, S100A7, CLDN10, RCBTB2, NOP53, RAB40B, ARFGAP3, SLC12A2, JUP, NRIP1, CALB1,
BAALC, GPSM2, PXDC1, RPS14P3, NEBL, TUBA1A, PANK2, KCNMA1, PLEKHO1, GUK1, RGS10, TXNIP, A2M, NSFL1C, AARS1, MYRF, C1QL1, COG7, JAG1, GCAT, PRNP, WASF2, ACO2, GSTO1, EYA2
